Gene set: GPR35 knockdown 96h A375
Species: Homo sapiens
Database: Enrichr library L1000 Kinase and GPCR Perturbations
Set type: genes differentially expressed after knockdown, knockout, mutation or overexpression of the named gene
Resource: https://clue.io/

Up-regulated or higher (300):
AAK1, ABCD2, ADAR, ADD2, AKAP5, AKIRIN2-AS1, ANKRD40, ANKS1B, ANP32CP, ARHGEF12, ARNT, ARPIN, ATF7, ATP2C2, AVPR1A, AZGP1P1, B3GALT2, BCL10, BCL9, BICDL1, BNC1, BPESC1, BRD7P3, BRSK2, BTRC,
C14ORF56, C5, C5AR2, C9orf40, CABP1, CACNA1A, CAMKK2, CANT1, CCDC177, CCDC82, CCR4, CCT6A, CDH20, CDH9, CDK13, CDK5R1, CDKL2, CEP104, CHD5, CHRNA10, CLCN1, CLTC, CMA1, CMKLR2, CNOT9,
CNTLN, CNTN6, CSPP1, CYP2U1, DAGLA, DCAF4, DCTN1, DGCR5, DHX34, DIAPH2-AS1, DLGAP1, DMC1, DOCK5, DRD3, EBNA1BP2, EDA, EEF1A1, EEF1G, EGFR, EIF3M, ELK4, ELP3, EPM2A, EPRS1, ERC1,
FADD, FAM86C1P, FASTKD2, FCGR1A, FCN2, FMO6P, FN3K, FOXE3, FRMD4B, GABRA4, GABRA6, GABRB3, GALNT8, GARNL3, GDAP2, GFOD1, GIPR, GJA9, GLI2, GLRA3, GNG13, GOLGA3, GP5, GPR132, GPR31,
GPR63, GRIN2A, GRIN2C, GRM5, GUCA1A, GUCY2F, H6PD, HCFC1, HECW1, HMG20A, HNRNPAB, HTR7P1, HUNK, HUWE1, ID2, IFNA10, IFNA6, INE1, INSR, IQCE, IRGQ, JAK3, JPH2, KCNE1, KCNJ14,
KCNJ4, KDM5A, KERA, KHNYN, KIF26B, KIF4A, KLF8, KLHL25, KLHL29, KNL1, LARP1, LATS1, LCOR, LETM1, LOC100507397, LOC51145, LRFN3, LRRC41, MADD, MAGEL2, MAGIX, MAGOH2P, MAP2K5, MAU2, MCF2,
MEF2D, MGAT3, MNT, MORC2, MTF1, MTNR1A, MTUS2, NAA60, NAB2, NAT10, NEUROD2, NEUROG3, NGDN, NLRP3, NOP14, NOX3, NPHP1, NR1I2, NRDE2, NT5DC3, NYX, OAS2, OBP2A, OR1E1, OR2B6,
OR2J2, OR7A17, OR7C1, OR7E87P, OTOF, PAFAH1B2, PAFAH1B3, PARN, PAX4, PCDH11X, PCDH11Y, PCDHA3, PCDHA6, PCDHB17P, PCDHB8, PCDHGA8, PCDHGB6, PCGF3, PDE4A, PDGFRA, PDZD7, PHYHIP, PPARD, PPIA, PPP1R10,
PPP1R7, PRDM10, PRKN, PRPH2, PRPS1L1, PSD4, PTH1R, PTPN1, PTPN21, PTPN9, QTRT2, RAP1GAP, RARS2, RBMXL2, RNF40, ROCK2, RORB, RPL13A, RPL3, RPL37, RPL6, RPL7A, RPLP1, RPS13, RPS15,
RPS20, RPS24, RPS27, RPS3, RRH, RYR2, SAMD9, SCN2B, SHANK2, SIRT5, SLC25A42, SLC2A11, SLC30A4, SLC49A3, SLC6A9, SLC7A4, SLC8A1, SLC9A5, SMARCA2, SMARCD2, SMG5, SMG6, SMIM14, SOX4, SP3P,
STAM2, SUV39H1, SUV39H2, SYNE2, TAF1B, TAF6L, TBL1Y, TECPR2, TEX15, THOC2, TJP1, TMEM151B, TMEM40, TNFSF14, TNIP2, TNKS, TPR, TPT1, TRIM10, TRIM21, TRMT9B, TSPAN9, TWF2, URB1, USP53,
VENTXP1, WRNIP1, ZBED1, ZBTB7A, ZC3H4, ZFR2, ZFYVE9, ZNF180, ZNF208, ZNF224, ZNF225, ZNF235, ZNF268, ZNF3, ZNF304, ZNF355P, ZNF408, ZNF460, ZNF471, ZNF549, ZNF586, ZNF613, ZNF780B, ZNF839, ZSWIM1

Down-regulated or lower (300):
ABCB6, ABCC8, ACAA1, ACE, ACOT9, ACRV1, ACSM1, ACTL6B, ACTL7B, ADGRG1, ALX3, APC, ART1, ASIP, ATF6B, ATP5F1C, AURKC, AVPR2, BCL2L11, BIN3-IT1, BIRC5, BLVRA, BMP10, BMP3, BPNT1,
BRD8, BTBD7, BTN2A3P, BUD31, C6orf15, CA5B, CABP5, CACNA1F, CAPN11, CAPZA1, CASC3, CCDC59, CCNH, CDC14A, CDK5R2, CDKL3, CEACAM3, CELA2A, CEP192, CFAP410, CHRNA4, CLCN6, COQ3, CRYBA1, CRYBB1,
CRYGC, CUL2, CUL3, CYCS, CYLC2, DAB1, DBF4B, DCLK2, DELE1, DENND6B, DIS3, DOCK6, DRD2, DRICH1, DUS2, DUSP21, DUX4L8, ECE1, EFR3B, EHBP1L1, EIF1, ELAC1, ELOA2, ELOVL6, EMX1,
EPB41L4A, ERCC8, ERI3, ETFB, EVI5, F11, FAM3A, FDPS, FFAR3, FGF6, FOXL1, FRS3, GAB1, GABRQ, GABRR2, GALE, GALNT2, GAPDHS, GFRA3, GJA3, GJA8, GK2, GLRA1, GLT8D1, GNAO1,
GNPDA1, GPC1, GPT, GRIP2, GRK4, GTF2A2, GUCA1B, H2AP, H2AX, H2BC17, HCG9, HDAC6, HEMK1, HMGCL, HNF4A, HOXD12, HTR1D, HUS1, IARS2, IBA57, IBTK, IGHG1, IKZF4, IL12RB1, IL1RAPL2,
ITGAE, JRK, KCNQ3, KLF12, KLHL35, KLRG1, KRT19P2, KRT35, KRT83, KYAT1, LGALS14, LGALS8, LILRA5, LMX1B, LOC100131298, LOC100131532, LOC100287483, LOC100505870, LOC100506571, LOC100507284, LOC440434, LRP2BP, LSM4, LYZL6, MAP2K2,
MAPRE2, MASP1, MBD2, MC3R, ME2, MED27, MELTF, MGAT4C, MIR600HG, MIR622, MRPL12, MTMR8, MTNR1B, MTRF1, MUC8, NAGLU, NCR1, NDUFA2, NFRKB, NKX2-1, NLRP1, NOX5, NPRL2, NPY2R, NR6A1,
NRL, NTRK1, NUDT7, NUP54, OR10C1, OR12D3, OR2H1, OR7A5, P2RX2, P3H4, PACC1, PAX3, PCIF1, PCYT1A, PCYT1B, PDE6A, PDHA2, PDLIM7, PDPR, PHLDB1, PIN1, PKD2L1, PKDREJ, PLA2G3, PMS2P4,
PNPLA3, POFUT2, POU3F4, PPP2R2B, PPT2, PRAMEF10, PRCP, PRDM16, PRICKLE3, PRKAA2, PRSS23, PSMB8, PTGER1, PUM1, PXN, RAB30, RABEPK, RBM12B-AS1, REPS1, RGS3, RHEB, RHOQ, RPL17, RPL23AP7, RPL32,
RPL35, RPL41, RPS15A, RPS19, RPS3A, RPS6KB2, RPSA, RWDD1, RYK, S100A13, SDK2, SEC14L3, SFRP5, SHLD2, SHOX, SKP1, SLC12A4, SLC6A7, SLC9A3, SMAD9, SNAI1, SNRNP27, SOX1, SOX2, SOX30,
SPAG8, SPATA31C2, SPATS2L, SPDEF, SSNA1, SSTR1, SSX7, ST3GAL4, ST7L, ST8SIA2, STX2, SYK, TAAR3P, TACO1, TACR1, TAFAZZIN, TASOR, TBX19, TBX6, TCEA2, TCP11, TEX13A, TFDP3, TH, TLE3,
TMED1, TMED10, TMEM238L, TMPRSS5, TNK2, TPSD1, TRPC7, TRPV5, TTC21B, TTLL5, TUBB7P, TULP2, UFSP2, UNKL, WDR11, WDR59, WNT6, ZBTB25, ZMYM5, ZNF273, ZNF335, ZNF467, ZNF614, ZNF639, ZSCAN12
